Organism: Homo sapiens
Source: KnockTF
Method: differential expression after knockdown or knockout of a transcription factor or cofactor; direction is not given

Most changed genes, in the source's order (499):
RGS5, ADGRG6, DHRS3, VDR, ARHGDIB, TGM2, ITM2A, PADI2, TDO2, GFRA1, CCL5, RAB3B, CPM, TMC5, PLEKHA6, SNAI2, PDGFRL, APLN, DSP, EDN1, IL22RA2, RTL9, CITED4, ADRA1D, SLITRK2,
MT1F, PADI3, JAG1, CARNMT1, CCN1, BMP6, ADAMTS14, SEMA6A, SATB1, AJUBA, EOMES, SOWAHD, MGAT4A, GFRA2, MIR155, ARHGEF3, PDE3A, SLC7A2, EGR2, DOCK11, CXCL8, PSMB9, NPAS2, SH2D4A, ANOS1,
CLCA2, NID2, CLIP4, TRNP1, SULF2, CD109, TBC1D2, ADM, PLAT, SNCAIP, SLPI, TNS3, MBOAT1, PAWR, IL1RAP, TANC2, FGF1, PMAIP1, OLFML2B, CLDN12, TAPBPL, APBB1IP, MAFB, CCN2, OGFRL1,
MATN2, FSTL5, GRIN2A, KHDRBS3, CRIM1, PLSCR4, NPR3, IL7R, NUAK2, TUFT1, UGCG, PDHX, PCDH18, BRINP1, DCP2, GYG2, SLC9A6, CPA4, ADAMTS3, ENPP1, SLC46A3, FLRT3, TBC1D5, TLR3, ARHGEF28,
BAIAP2L1, OLFML2A, ONECUT2, RTN1, GEM, NPNT, CPOX, SPHK1, KCNIP1, EIF5A2, CCNDBP1, GYPC, TNIK, CHAC1, ARL4C, UHMK1, ROR2, SLC25A15, SACK1B, ZFPM2, TNC, FIGN, CREB5, NTSR1, SIRPG,
AMOTL2, MAOB, CCDC3, FGF2, MAP7, CA12, PPP1R14C, EFEMP1, TM4SF18, B3GALT5-AS1, ADGRG1, CCL2, ISM1, C3, PAPPA, FAM89A, SRPX2, SIRPB1, DDIT4L, LCLAT1, ABCB10, GRB10, TLE3, NR4A3, PGF,
SEPTIN3, EDIL3, CELSR1, TMCC3, TPD52L1, EFHD1, OTUD1, PTPRE, CAP2, ERCC2, GNPNAT1, ARHGAP29, MYLK, BRWD3, PPARG, MMP11, EGR3, KLHL2, STAMBPL1, KRT80, HHIP, CAV2, TMEM243, PCDH7, ID2,
NBN, SERTAD4, HIVEP3, POMK, TULP3, DGKD, GPR180, CD82, STEAP3, G0S2, PDCD4, KIR2DL3, DNER, ST8SIA2, KCNK2, PTX3, CYP4V2, SPX, ALPK2, PLAC8, LAD1, EGR1, THSD1, PXDNL, GALNT7,
CLDN11, TAP1, RHOU, EEIG2, VSTM1, EDNRA, DDAH1, CDKN1A, UBE2L6, GRAMD2B, S100A8, CXCL5, PLCE1, EBF1, CMTM3, TRERF1, MT1E, NHLRC3, PTGIS, EFR3A, L1CAM, SCARA5, CREG1, ROBO4, DENND11,
CA9, BIRC3, GMPR, BMERB1, NIPA1, MIGA1, MIR622, IFI30, CXADR, CDK6, LYN, SH3BGRL2, ITPR1, SAMD9L, MTMR10, TTC39B, GRAMD1C, HDAC5, SLC17A7, GJA1, B3GALT5, LONRF1, CYBRD1, LTBP1, RCAN2,
FRMD5, LAMB3, SP140L, RNF150, PLAU, IGFL1, TGFB3, PPP1R13L, WWC1, TIAM1, ID3, KRT18, VPS36, SFRP2, ASS1, INIP, LGALS9, TNNT2, NFATC2, NREP, PPP4R4, NEDD4L, ROPN1L, INPP5A, DEPP1,
CCDC190, SYCP2, LGALS3BP, NTRK2, EML1, TNFSF18, HINT3, GCNT1, CXCL1, IL34, PTPRJ, F2RL1, RXFP1, TENT5C, ELK1, PDE1C, FAM110B, SIRPD, TFPI2, CA4, PLOD2, GALNT18, GADD45B, CHD5, TIAM2,
ARSD, DNAJC1, CXCL12, CAMK2N1, TAGLN, CMBL, TEK, DNAJC6, DCLK1, GLCE, EFNB3, HERPUD2, AMOT, ZC3HAV1L, CACNA2D1, REL, CPNE8, ADAMTS4, GALNT1, BHLHE41, ERAP1, CDH1, DSC2, SIPA1L2, CDC42EP3,
GPR37, OLFM1, ARHGAP18, CYP27B1, FAH, EFNB2, ISLR2, ERMP1, PDCD1LG2, FABP3, IRAK2, KLF5, SLC35A5, FYN, ASPHD2, PCGF5, HSD17B11, MMP16, DENND2A, DGKE, SCARA3, NECAB2, TIMP3, GNA14, EMP1,
PLPP4, VSIR, GAS1, NT5DC1, CCDC80, SGK3, SOX9, JPH2, MIR31, GLIPR2, NPTX1, PRDM1, EGLN3, CDH10, MPDZ, PRSS23, LY6K, AARD, EPHB2, NFE2L3, C9orf72, PTPRU, ABCC2, PTGES, ZNF608,
LPAR1, RAPGEFL1, TSPAN15, CCBE1, ITGB3, LSM14B, KITLG, MALT1, HMGB2, SNORD114-3, SLC35F3, CAPRIN2, KRT81, PTK2B, PAK3, ITGB5, TRIM2, ZCCHC14, ITGA10, BTG1, COL21A1, CHI3L1, TET1, ATXN10, VPS33A,
ANKRD2, SPIN4, ACER2, FAP, GID4, IER3, RGMA, ATP13A2, RGS16, EOGT, CHPT1, RFLNA, DNAJB4, NFKB2, MYEOV, TNFRSF1B, WASHC4, RP2, MYB, SPAG1, TENT5B, SLC19A2, THBS1, PTGR1, NR4A2,
CSGALNACT1, BAALC, NAPG, HMCN1, BDNF, MIR1915HG, TSPAN4, KIAA1217, BOC, NMNAT2, SLC22A4, DIO3, NRXN3, PIK3CB, TRIM16L, ERO1A, XYLT1, RNF19B, KLF9, LAMTOR5, HECW2, GSN, CARD10, IGFBP7, SERTAD2,
COMT, ARID5B, SETD7, PTGER2, MEIS2, CLOCK, AKIRIN1, SKIL, EFNB1, GUCY1B1, COL1A2, SNAPC1, TENM2, FST, IFNE, SEMA3F, SLC35F2, AUTS2, LPAR3, POU2F2, NUFIP2, MEX3B, PLCD1, CREBRF, CLDN1,
SOX4, NFKBIA, CH25H, DOCK9, CEP97, GNG2, WWC2, LURAP1L, UBE2V2, KLHL28, PIK3R1, SLC22A5, PRICKLE1, SSH2, PAQR5, KRT15, AMIGO2, SEMA3D, PSMB8, RAD54L2, PI3, GLRB, MOXD1, TMTC3

Perturbed factor: JUN (DataSet_01_291)
